Genes Down-Regulated In Microglia Vs Monocytes PMID28671693
Mus musculus, Enrichr library HDSigDB Mouse 2021

Study: PMID:28671693
Set type: gene signatures collected for Huntington's disease research
Resource: https://www.hdinhd.org/

Genes (594):
Clic4, Cd22, Fgfrl1, Acap1, Rab6a, Add3, Map3k20, Golm1, Papss2, Ctnnal1, Itprip, Ezr, C5ar1, Sel1l3, Pde4b, Slc22a15, Pabpc1, Mir22hg, Rbbp8, Sema4a, Vcan, S100a8, Pfpl, Flt1, Jund,
Fgr, Rab37, Mir221, Ccser1, Mfap3l, Cpt1a, Nlrp3, Ncf2, Sik1, Nfil3, Myom2, Sema3c, Rtn1, Pmaip1, Cfd, Il1rn, Meltf, Mctp1, Ube2d1, Ap1s2, Lif, Ranbp2, Ndrg1, Nr4a1, Glud1,
Zdhhc20, Abca1, S100a6, Clip4, Hecw2, Hip1, Gpr146, Vamp5, Klf13, Mapk6, Asgr1, Lsp1, Rarg, Oxsr1, Ankrd28, Anxa1, Hs3st3b1, Klf5, Acp5, Tmem217, Lats2, Nrarp, Tnfrsf9, Rbks, Gnb5,
Rap2b, Asrgl1, Timp1, Sned1, Tuba4a, Flna, Rab11fip4, Rala, Taf13, Rin1, Ptp4a2, Grb10, Capn2, Uqcrh, Mafk, Cdyl2, Clu, Upp1, Pnpla8, Oaf, Dusp5, Sulf2, Il1b, Rpl39l, Rhou,
Ivns1abp, Ly6e, Qpct, Vim, Mylk, Niban3, Runx3, Svil, Dapk2, Csf1, Plxnc1, Prkar2b, Dusp2, Mmp25, Traf3ip2, Klrd1, Gabarapl1, Gpr157, Glt1d1, Etv3, Spag5, Rasgef1b, Il3ra, Atp2b1, Ldlrad3,
Irf4, Eif5a, Jaml, Fpr3, Vegfa, Myof, Emp3, Pex11g, Snord33, Smpd3, Arhgap10, Zc3h12a, Syn2, Riok3, Itga5, Rgs2, Sphk1, Bst1, Ptpn22, Litaf, Fbxo33, Myo1g, Kif18a, Pmp22, Lmnb1,
Clec12a, Sbds, Cd55, Trim58, P2ry1, Nrip3, Crybg1, Sytl1, Mxi1, Socs3, Pfdn5, Stk26, Chst7, Tmtc2, Anxa2, Thap2, Plaur, Mir29a, Chmp1b, Eif4e, Acsl3, Trmt6, Dysf, Anpep, Adam19,
Ctnnb1, Zbtb43, Gsto1, Tkt, Lgals1, Zap70, Marcksl1, Slc9b2, Sod2, Selenok, Plbd1, Phlda1, Mfsd6, Areg, Abhd17c, Kdm6b, Klf11, Ttc19, Actn1, Itgb8, Cdkn1a, Rora, Inhba, Ccl3, Mir23a,
Rab20, Alyreffm7, Slc31a2, Gpr35, P2rx1, Lcp1, Ahnak, Phldb1, Asgr2, Cdc42ep2, Rilpl2, Atp9a, Epas1, Eif2ak3, Sar1a, Marco, Aff3, Socs2, Cyfip2, Itga2b, Cd83, Rabgef1, Gbp2b, Rgcc, Peli2,
Tnfaip3, Ptprs, Serpinb8, Stx1a, Tbc1d2, Metrnl, Pid1, Noct, Optn, Map1lc3b, Crtc3, Cyria, Dnah17, Mn1, Bhlhe40, Arl4a, Top1mt, Il15, Il1r2, Slc35e4, Vps37b, Thbs1, Mgl2, S100a4, Rnf139,
Arl8a, Bcl7a, Bzw1, Etv3l, Pdlim7, Etf1, Adgre5, Jmjd1c, Cnn2, Osm, Mfsd2b, Tiparp, Plin2, Slc16a6, Arl4c, Bach2, Nfkbib, Rny1, Dnajb5, Ablim1, Rit1, Ehd1, Jarid2, Hal, Icam4,
Smim3, Hbegf, Cdca4, Bloc1s2, Zbtb21, Furin, Agtpbp1, Fxyd6, Dusp6, Lmtk2, Rab11fip1, Dnttip2, Ece1, Spon2, Pnp, Slc22a4, Stk39, Akirin2, Kbtbd11, Lypd3, Snrk, Bcl3, Elf4, Mir155hg, Plcb1,
Cdc42ep4, Rab8b, Srxn1, Egr2, Arf6, Jmy, Slc38a1, Sdc2, Slc2a3, Hic1, Fosb, Cxcr4, Lgals9, Tcn2, Fpr-rs7, Nr4a2, Septin9, Pde2a, Rara, Adgre1, Kctd20, Phactr1, Sh3bp5, Il2rg, Plek,
Stx11, Csrnp1, Clec4e, Sult1a1, Josd1, Antxr2, Trib2, Inpp1, Gmpr, Cdkn1c, Hk3, Klf10, Ccrl2, Tmem38a, Gk5, Lonrf1, Galnt3, Ahr, Cpd, Polr1f, Cd300lb, Ppp1cb, Crispld2, Cebpb, Zdhhc18,
Kctd15, Vnn1, Sema6b, Hcar2, Tesl2, Tnfsf15, Ptgs2, Elob, Snai1, Gpbar1, Pam, S1pr4, Tnfrsf12a, Lmna, Nr4a3, Fem1c, Prnp, Gpr183, Srgn, Sh3bgrl3, Map2k3, Nr1d1, Rassf5, Malt1, Hsh2d,
Fam107b, Ppif, Shb, Mapkapk2, Nxt1, Cdc42se2, Slco3a1, Tns1, Sash1, Sde2, Slc2a6, Osgin2, Dusp4, Adora2a, Mgam, Tnni2, Slc24a4, Tmx4, Gch1, Tagln2, Kcne1, Anxa6, Mcub, Pdp1, mt-Nd6,
B4galt5, Mllt3, Tppp3, Synj2, Slc45a3, Iqsec1, Crppa, Mcl1, Mboat1, Eppk1, Vdr, Nabp1, Treml2, Tjp2, Fosl2, Maff, Plp2, Cd300e, Myadm, Eif4e3, Isg20, Lancl2, Rragd, Mefv, Pde4d,
Cd79b, Ifitm2, Ppp1r16b, Id3, Cd36, Abracl, Adam8, Thbd, Dazap2, Birc3, Gas2l3, Lta4h, Cxxc5, Ypel5, Slc39a8, Akap12, Gipr, mt-Nd2, Nfkb1, Fry, Pim3, Cttn, Tspan4, Cytip, Dtx4,
Ifi30, Arl5b, Tgif1, Niban2, Lacc1, Kynu, Ripor2, Atp6v1f, Ripk2, Tpm4, Rflnb, Trem1, Hes1, Pcsk6, Lonrf3, Clic1, Carhsp1, Insig1, Tdrd9, Phlda2, Cd93, Ier3, Btg1, Cpne8, Tgfbi,
Itgad, Tnfsf14, Syap1, Dnmbp, Tnfrsf21, Creb5, Avpi1, Syne3, Ndel1, Lgals3, Gfod1, Gpat3, G0s2, Tamalin, Sft2d3, Hmgb3, mt-Nd4l, Gpr84, Rab7b, Fam117a, Cacna1g, Kank1, Sell, Ubap1, Cd247,
Moap1, Lfng, Ccl20, Cd101, Ctss, Snn, Cyb5d1, Edn1, Trgc3, Map3k8, S100a9, Ada, Ccr2, Tent5c, Rnf11, Mmp9, Sparc, Prmt9, Nedd9, Whrn, Lims1, Kbtbd8, Cdk14, Sh3bp4, Akap5,
Igfbp7, Arrdc4, Syf2, Ifitm1, Ccdc69, Cdkn2d, Hs3st3a1, Gna13, Cfp, Hivep1, Flnb, Itga4, Ccdc88c, Ctsw, Nras, Rfx2, Tnfsf4, Spock2, Nhs, Csgalnact2, Atf3, Mxd1, Mboat2, Ffar2, Sertad1,
Gpcpd1, Kcnn4, Emilin2, Kcnab2, Iffo2, Mir1291, Gltp, Nod2, Rybp, Thra, Glipr2, Purb, Fyn, Ddx21, Gabbr1, Spdya, Itgb1, Stk17b, Hif1a, Dcun1d3, Nfkbia, Basp1, Iqgap2, Nampt, Gas7,
Dapk1, Nexn, Dok2, Fosl1, Cdc42ep3, Klf4, Iqgap1, Nlrp12, Tle1, Rrp12, Ckap4, Adgrg3, Stard8, Eaf1, Mpzl3, Crem, Sntb1, Cd44, Gem
